Silenced gene: PDIA2
Species: Homo sapiens
Database: CM4AI KOLF21J CRISPRi Gene Perturbation Atlas, Harmonizome

Up-regulated genes (228):
HTR3E, EPSTI1, XRCC3, ENTPD8, SLC22A11, BTC, SEPTIN12, SLC26A9, LOC102724877, FBXO40, OR10G4, LRFN2, RPEL1, IGFL3, RDH16, EXT2, SPNS3, CRYBA1, HTR6, ANKRD30B, COA6, TRIM74, CC2D1A, CIBAR1, TMPRSS12,
BRDT, RSPO3, FLT4, SCIMP, CCDC187, GJB1, ANGPTL6, TEX53, WNK4, SEPTIN14, SPMIP10, GALR2, DDN, MRPL9, MTA1, AIM2, SCRT1, WAS, HEPACAM, H3-7, LOC107986837, CLEC1A, CDH5, ADGRD1, GPR50,
SLC36A2, MEOX1, SULT6B1, SLC46A3, PDK4, RASL11A, PAICS, STPG1, TMIE, YLPM1, LRRN4CL, AKR1C2, BLNK, SYTL4, DNAAF1, ALOX15B, IZUMO3, TXNDC8, NXPE2, TSPO2, DNAH12, GSTM3, CMTM5, OOSP1, CIMAP1B,
TMEM201, GDA, POSTN, H2AP, APOC4, PIH1D2, NHLH1, MOGAT1, LIPJ, BTG4, GOLGA6L4, CLASP2, POTEI, C17orf113, TCEA3, GLTP, SLITRK1, SIM2, ECHDC1, BFSP2, C16orf86, DHRS4, MYO1A, THOC1, UGT3A1,
ERLN, ZNF257, CSMD3, ZRANB2, PDSS1, CC2D2B, SLC6A4, ZNF441, PDCD1LG2, PELI1, RASL10A, LRRC10B, ZBED6, CYP3A4, RHOJ, TWF1, TGM4, H3C13, KLHL6, CDC40, COX7A1, TSPAN8, OR2L2, UTS2, TSKS,
CCDC47, FGL2, WFDC9, TMEM191C, NISCH, TEX101, SNTN, TAF5L, CDHR5, SPINK13, TRIM73, CFAP141, C10orf105, CDV3, TLR1, DGKD, STRIT1, ID1, OSR1, H3C3, ATP6V1C2, PABPC1L2A, CH25H, TEKT2, ADGB,
DDX43, BRINP2, CHFR, GLYATL1B, C11orf16, LGALS9, LGALS4, MZT1, LRCOL1, LOC114841035, BHLHE40, C1orf141, WT1, GPAT2, EIF2B4, FAM131C, PHACTR2, OR56B4, CCR3, SERINC4, SMIM5, PSORS1C1, PRSS36, KMO, ABCG5,
GNRH2, ZP2, CD19, DYNAP, ZAR1L, TK1, OCSTAMP, FAM9C, SKOR1, HNF1A, ANKRD55, FATE1, CAMK4, ERVV-1, SPI1, LY6H, KLK3, GABPB1, INKA1, ADAMTSL2, ROPN1B, ATOH8, SPATA45, H3-5, DYTN,
TINAGL1, GBX2, KLK2, SPTSSA, BMP5, KLRK1, APOBEC3H, NPB, GPR149, PMP2, RNF39, GPM6A, GFM2, SHISAL2B, GALNT5, PAX8, PLCXD1, TSSK6, SFTPB, CDC6, VAX2, LAMP5, PTMA, MRLN, SYNE3,
PTGES3, UCP3, FPR1
